Gene list: LJP006 HA1E 24H-PI-103-1.11
Species: Homo sapiens
Database: Enrichr library LINCS L1000 Chem Pert
Set type: genes differentially expressed after treatment with a drug or compound
Resource: https://clue.io/

Up-regulated or higher (122):
- QARS
- ITGB4 (integrin subunit beta 4)
- HMGA2 (high mobility group AT-hook 2)
- NOP53 (NOP53 ribosome biogenesis factor)
- IRS2 (insulin receptor substrate 2)
- ARL4C (ARF like GTPase 4C)
- MMP2 (matrix metallopeptidase 2)
- SULF1 (sulfatase 1)
- FCGBP (Fc gamma binding protein)
- CDKN1A (cyclin dependent kinase inhibitor 1A)
- SOX4 (SRY-box transcription factor 4)
- LETMD1 (LETM1 domain containing 1)
- ETHE1 (ETHE1 persulfide dioxygenase)
- REEP1 (receptor accessory protein 1)
- YPEL1 (yippee like 1)
- CYBRD1 (cytochrome b reductase 1)
- RPS6KA5 (ribosomal protein S6 kinase A5)
- CTSK (cathepsin K)
- TNFSF10 (TNF superfamily member 10)
- DUSP6 (dual specificity phosphatase 6)
- PGLS (6-phosphogluconolactonase)
- GDPD5 (glycerophosphodiester phosphodiesterase domain containing 5)
- SPSB3 (splA/ryanodine receptor domain and SOCS box containing 3)
- TCEA2 (transcription elongation factor A2)
- SNX1 (sorting nexin 1)
- CLEC2B (C-type lectin domain family 2 member B)
- LPAR6 (lysophosphatidic acid receptor 6)
- TXNIP (thioredoxin interacting protein)
- N4BP2L1 (NEDD4 binding protein 2 like 1)
- TCF7L2 (transcription factor 7 like 2)
- PXMP2 (peroxisomal membrane protein 2)
- HSD17B2 (hydroxysteroid 17-beta dehydrogenase 2)
- DUSP4 (dual specificity phosphatase 4)
- ABCA8 (ATP binding cassette subfamily A member 8)
- EIF3L (eukaryotic translation initiation factor 3 subunit L)
- GRN (granulin precursor)
- INHBA (inhibin subunit beta A)
- PLPP2 (phospholipid phosphatase 2)
- RAPGEF2 (Rap guanine nucleotide exchange factor 2)
- CCNG2 (cyclin G2)
- CASP10 (caspase 10)
- PDE4B (phosphodiesterase 4B)
- GPNMB (glycoprotein nmb)
- ACTA2 (actin alpha 2, smooth muscle)
- CAMK2N1 (calcium/calmodulin dependent protein kinase II inhibitor 1)
- CSNK2A2 (casein kinase 2 alpha 2)
- ANXA3 (annexin A3)
- GPX4 (glutathione peroxidase 4)
- CPS1 (carbamoyl-phosphate synthase 1)
- MAP4K4 (mitogen-activated protein kinase kinase kinase kinase 4)
- ADRB2 (adrenoceptor beta 2)
- RPL36 (ribosomal protein L36)
- IFITM1 (interferon induced transmembrane protein 1)
- CDKN1B (cyclin dependent kinase inhibitor 1B)
- MZT2A (mitotic spindle organizing protein 2A)
- EIF3D (eukaryotic translation initiation factor 3 subunit D)
- SWAP70 (switching B cell complex subunit SWAP70)
- RPS14P3 (ribosomal protein S14 pseudogene 3)
- ANGPTL2 (angiopoietin like 2)
- CTSD (cathepsin D)
- HSD17B11 (hydroxysteroid 17-beta dehydrogenase 11)
- RAB11FIP2 (RAB11 family interacting protein 2)
- VCAN (versican)
- CD44 (CD44 molecule (IN blood group))
- FCGRT (Fc gamma receptor and transporter)
- DEPP1 (DEPP autophagy regulator 1)
- CYTH1 (cytohesin 1)
- EDN1 (endothelin 1)
- CD99 (CD99 molecule (Xg blood group))
- ETV1 (ETS variant transcription factor 1)
- GARRE1 (granule associated Rac and RHOG effector 1)
- PXDN (peroxidasin)
- CEBPD (CCAAT enhancer binding protein delta)
- EZH1 (enhancer of zeste 1 polycomb repressive complex 2 subunit)
- H1-10 (H1.10 linker histone)
- IER5 (immediate early response 5)
- CAMLG (calcium modulating ligand)
- PLSCR4 (phospholipid scramblase 4)
- ADA2 (adenosine deaminase 2)
- SPDEF (SAM pointed domain containing ETS transcription factor)
- EIF3H (eukaryotic translation initiation factor 3 subunit H)
- TRAPPC6A (trafficking protein particle complex subunit 6A)
- TMSB15A (thymosin beta 15A)
- PPOX (protoporphyrinogen oxidase)
- BGN (biglycan)
- NAP1L1 (nucleosome assembly protein 1 like 1)
- PTPRE (protein tyrosine phosphatase receptor type E)
- IMPDH2 (inosine monophosphate dehydrogenase 2)
- CCNB1IP1 (cyclin B1 interacting protein 1)
- CHI3L1 (chitinase 3 like 1)
- FOXO4 (forkhead box O4)
- LOC100272216
- CXADR (CXADR cell adhesion molecule)
- SPRY4 (sprouty RTK signaling antagonist 4)
- IGBP1 (immunoglobulin binding protein 1)
- SAT1 (spermidine/spermine N1-acetyltransferase 1)
- ECM1 (extracellular matrix protein 1)
- DKK3 (dickkopf Wnt signaling pathway inhibitor 3)
- WDR19 (WD repeat domain 19)
- MAFF (MAF bZIP transcription factor F)
- MPDZ (multiple PDZ domain crumbs cell polarity complex component)
- TMSB15B (thymosin beta 15B)
- SPRY1 (sprouty RTK signaling antagonist 1)
- IFI16 (interferon gamma inducible protein 16)
- SPRY2 (sprouty RTK signaling antagonist 2)
- PSIP1 (PC4 and SRSF1 interacting protein 1)
- EIF3F (eukaryotic translation initiation factor 3 subunit F)
- VAMP1 (vesicle associated membrane protein 1)
- SNHG32 (small nucleolar RNA host gene 32)
- LTA4H (leukotriene A4 hydrolase)
- GSDMB (gasdermin B)
- RGCC (regulator of cell cycle)
- HAUS4 (HAUS augmin like complex subunit 4)
- SYNE2 (spectrin repeat containing nuclear envelope protein 2)
- UXT (ubiquitously expressed prefoldin like chaperone)
- CD55 (CD55 molecule (Cromer blood group))
- MFAP2 (microfibril associated protein 2)
- ATP9A (ATPase phospholipid transporting 9A)
- ETV5 (ETS variant transcription factor 5)
- HES1 (hes family bHLH transcription factor 1)
- ANXA1 (annexin A1)
- SLC25A6 (solute carrier family 25 member 6)

Down-regulated or lower (120):
ACSL1, ADAMTS1, ADGRG1, ADI1, AK2, AK4, AKR1B10, ALDOC, AMD1, AMMECR1, AOC1, ARF4, ASNS, ATP1B3, BAG2, BCAT1, BNIP3, CALB1, CCL2, CCL20, CD58, CHORDC1, CLU, COL5A1, CTSC,
CXCL14, CYCS, DDIT4, DEFB1, DHCR24, DHCR7, DOCK10, EGF, ENO1, FKBP10, FKBP11, FKBP14, FNDC3B, GATA2, GCLM, GLIPR1, GOLT1B, GSPT1, GSTM3, H2BC12, HIGD1A, HMGCR, HMGCS1, HSPA5, HSPB8,
IDI1, IGFBP3, IGFBP5, INSIG1, JCHAIN, KDELR2, KDELR3, LAPTM4B, LRRC59, MAGEA3, MAGEA6, MAL, ME1, MIR22HG, MLEC, MSMO1, NAV3, NME1, P4HA1, P4HA2, PCOLCE2, PDIA3, PEG10, PGK1, PGM1,
PGM3, PHLDA2, PKM, PLOD1, PLOD2, PNP, PPIF, PRPS1, PSAT1, PSPH, PYCR1, QPRT, RAD23B, RCAN1, RDH11, ROBO1, RRBP1, RRS1, SCARB1, SCD, SDC2, SEC24A, SELENOT, SLC16A3, SLC2A6,
SLC39A14, SNX11, SORD, SPATS2L, SQLE, SRPRB, SSR1, STC2, SYNCRIP, TFRC, TIMM17A, TMED9, TMEM45A, TNFAIP3, TSLIG3A, UCHL1, UXS1, VDAC1, XBP1, YARS1
